GSE131649 4 V 7 HEMIN HUMAN
Homo sapiens, Enrichr library RummaGEO DrugPerturbations 2025

Study: GSE131649
Set type: genes differentially expressed after treatment with a drug or compound
Resource: https://rummageo.com/

Up-regulated or higher (1064):
NPR2 VAMP2 GSPT1 ALKBH6 HSP90AA1 CAB39L TOR1AIP2 NPLOC4 CCDC174 IKBKG UBE4B KCNIP2 TAF13 HNRNPD POF1B RRN3 RPS6KL1 ZNF41 CHEK1 CHD7 NOP14 RFFL TRIP11 ZUP1 THOC1
FBXO45 TSLIG3A SPRED1 AIMP1 USP37 MAPKAPK5 QTRT2 DDX24 ZNF776 LAMC1 RPS6KA3 DOHH ARHGDIA DPCD TENT5C ANAPC10 HBA2 SETD7 LMLN PRC1 BYSL ZNF430 TIMCC CSTF2 HS3ST3A1
RLIM BCCIP PLAA SURF6 RRAD CEMP1 RAB33B KCTD3 CCDC9 ETV1 G2E3 PER3 CDCA2 KCTD9 YME1L1 SMARCA4 HBE1 CD2AP SRXN1 EED PRMT3 TRIB1 MRPL39 POMP CLEC1B
PCM1 TNPO1 USP7 ARL4A ZNF749 RP9 DHX57 ANGPT1 SFMBT2 SQSTM1 GXYLT1 SCGB2B2 RTEL1 CHORDC1 ATAD2B LSM12 ADH1C HNRNPH3 NAA15 COASY HSF2 DNTTIP2 MBOAT2 UTP23 NAA35
OSBPL3 XPO1 PELP1 TRPS1 LCOR SHCBP1 COPS5 TWNK PSMD14 POMZP3 RPRD1B SLC49A3 DROSHA DCLRE1A STK32C PSMC6 EME2 CHD1 FASTKD2 GBE1 SLC4A7 ZNF160 FXR2 CENPO AFG2A
SENP6 CWC22 PSMD3 ERI1 GPATCH4 UNKL HDAC1 ZWINT ERMAP PPP2R1B RIOK1 TNPO3 MAP4K5 TMEM209 MACIR POLR1B ADRM1 MAK16 APBB3 TAL1 ZNF420 DEPDC1 MAML2 LEPROT E2F3
USP47 VPS45 NIP7 RAB5A SLC7A11 PPP4R3A NFKB1 GDI1 RPTOR ETNK1 KIAA0319 KIF23 RFX3 PPIG DPH2 DBT CCT6A ZBED8L MYL5 ATP6V1A PTCD3 APOL2 ALKBH8 LRRC8B FAN1
PRPF39 BCAS2 RPAP1 CASC3 YOD1 CNOT6 SLC4A1AP EIF4G2 TRMT11 WDHD1 PEX12 NR2F2 CDK6 USP15 NDEL1 GNL2 DNAJC11 PSMB2 ITCH OPLAH KEL PCSK6 LIPH TBCK EREG
NAA30 NOC2L RUMY4 SCAF4 TCF12 RAD23B KDM7A KRT10 NSUN3 RAB3GAP2 LRWD1 AOPEP SEBOX KITLG SH3GL1 KPNA4 SNX16 ZC3H14 DDX55 VARS2 TGFBR3 SUPT16H RNASEL RRM1 RANBP6
CXCR6 ZNF28 SYBU KLF10 RMC1 DOK7 UBE2V2 NELFA MRPS17 PANK2 S100A10 DVL1 UBQLN1 MFN1 TYW3 JRKL GNPDA2 SDSL LLPH ZNF761 UBA6 ASCC3 CEP85 FUBP1 SNRPA
NOL11 WDR74 ZNF777 MYO18A RBAK-RBAKDN NPC1 NOL9 VARS1 INTS2 AKR1C1 IGHMBP2 NFKBIB TAF1A BANP PPP1R15A RBM10 NDUFAF4 NOL12 SCG3 SKA3 ZNF146 MRM3 SLC25A32 ZNF227 GATD1
BLZF1 CHUK TRIM58 TBC1D23 GCLM DHX15 AGO2 METTL4 NOC4L PMPCA SLC10A1 LTN1 SMC6 EPC1 SGK1 SPMIP3 ADAMTS3 USP32 USP12 PPID IGF1 LINS1 RPS6KC1 ZNF845 CDC14A
RASSF1 HNRNPU NAT8 DNAAF3 NRDC CCDC137 RUMY2 PSMA3 NSUN6 RBM11 PHTF2 RAD52 INCENP FOXO3 KATNAL1 CENPF IQCC DDX10 NAT10 ANKZF1 NOP58 ABRAXAS2 SLC35D1 ANKRD18B EZH2
PSMC1 DBF4 SSX2IP RAD54B H3C7 EMC3 FBXO8 ZNF587B MAP3K4 LCORL MIER1 NCBP1 PUM3 DAAM1 DDX51 MYBBP1A ZNF14 TSSC4 SPTB GPR55 TTC27 UBE2H GMEB2 MAMDC4 HAUS2
OR10Z1 SRSF1 PTBP2 C1orf216 ERI2 EBNA1BP2 RB1CC1 NKRF DDX27 RBM26 DHODH NAA25 MYO5A CPEB4 EIF2S1 YES1 PCYT1A RPS26 FARSB ZNF721 PDE12 DCAF13 SHOC2 ARL14EP CLIC2
EWSR1 ILF3 MCM6 RIPK2 VGF DDX1 BCL11B KRR1 AKAP8L RPF2 SOX6 LYAR TIMM8A DNAJC6 TAF2 EIF5B GUF1 TMEM116 LETM2 NCAPG YWHAG JOSD2 ECPAS CCDC86 DDX6
HDIP1 PDS5B PITHD1 ANO6 ZFPM2 DGCR8 RNF40 MTERF3 KIF14 ENTR1 CEBPZ MTHFD2L LEMD3 PPP1R12A KICS2 MED10 SBDS POU2F1 PTCD2 HPSE2 ANAPC13 UTP11 CCND2 BAG1 ZNRF3
IL15RA NEMF SLC25A13 PSMC5 PGR MRPL50 SSX1 NDUFAF5 MRPS10 CNKSR3 ABCC9 AMMECR1 MTMR9 CDKAL1 DCLRE1B HBA1 DAB2 TSPYL4 SMN1 UTP4 FAM120A NSUN2 MMS22L C8orf33 RABGAP1L
AREG MTRF1L CMTR1 GNL3 NECAP1 SAP30BP PSMD12 DDX56 SLC12A2 WDR3 ARHGAP42 MRPS31 POLR1F SDCBP2 NOLC1 C19orf25 ZMPSTE24 VPS52 KBTBD6 RRP12 CDC73 EIF4E CTDSPL2 ARFRP1 RNF43
AP2B1 RNF217 ELL XPO7 LARS2 XAB2 CARD18 SMARCAD1 PSMD2 CEP97 ZCCHC8 DNAJC21 NF2 NUP205 THUMPD2 RAB18 EIF2B1 CAV2 XRCC5 TIMM17A PCDHB16 DNAJB4 TFB2M PRPF40A SPDYA
ZNF280C LONRF2 BNIP1 ELL2 USP25 LIN28B RRP8 WDR77 MRPL46 USP53 CUL1 TDG ZNG1C PIGQ IPO4 SLC9B2 CTSL TRMT61A SRMS TEAD1 SORT1 KLF6 BAG2 SLC25A25 ETF1
TSR1 ATP6V1D RRP15 ZC3H6 RIOK3 SLC2A12 ATP6V1B2 MTREX NOL6 DRG2 TNRC6C ZNF317 PHLPP2 PHIP IDE SLC25A28 TRIM59 CDK8 INTS13 KIF15 AEBP2 KLF11 GCLC PPP4R3B BCLAF1
CENPC GOSR1 MAFG PRKDC RAD23A FTH1 NIFK DENND4A NELFCD ZMAT2 ARRDC3 KBTBD8 CCDC138 IL15 CLDND2 WBP11 GTF2H1 SF3A3 HAPSTR1 H1-4 PTBP1 CAND1 SYNPO JMJD1C CCT8
MGST1 HAUS6 CDC42BPA RAB12 NCAM2 NSRP1 ZNF615 ARID5B ATAD3A UAP1 TLK1 RBSN MRPL47 HARS1 TRIM41 C10orf88 UBL4A TBK1 MICOS10 GTPBP4 ARL13B MICOS10-NBL1 MLLT11 NAT9 PARD6B
BCS1L C6orf89 OTUD7B SYNCRIP PUS10 GOLGA2 GOPC CEP290 TXNRD1 TNFRSF21 NPRL3 ODR4 SCFD1 CCDC78 METTL16 TFPI PRR14 DNAJC13 IL1R1 ARHGAP11A KIF20B MBIP RAD54L MPHOSPH6 RAB14
IGF2BP1 AK6 INTS9 ZSCAN9 MRRF TMEM126A GPC1 RHBDD3 HBS1L ZNF451 RNPC3 PKP3 SP2 TLR6 ZKSCAN5 NUP160 TCEAL6 ZNF558 SUGT1 GLS2 FBXO30 DEPDC7 FIRRM ZNF343 OTUD7A
SHROOM1 ALKBH1 TMPRSS11F R3HCC1L RBM20 TRIT1 MTMR10 USP5 CCND3 PSMD1 KPNB1 WDR73 SART3 DUSP14 MTBP GNG13 GCFC2 ZNF654 MPZ PUS1 LRP8 ELAC2 ZNG1E TMEM79 ABCC1
SH3BP5 MBD1 CSE1L COX20 RO60 MDM4 HMGXB4 PDCD11 CENPE PKN3 MED15 ATP2C1 GABARAPL1 LRIF1 MDM2 PRICKLE4 ZWILCH TEX54 NCKAP1 MBNL1 KIAA0232 TTC21B MIX23 PHTF1 RNASE7
PIK3R3 ZNF888 FBXO28 ZNHIT6 UCHL5 CXCL8 SUV39H2 NFIB LRRC57 RFWD3 NKG7 NFXL1 ZNF766 PCF11 ZCCHC2 GAS2L3 TXN2 PDE7A CASP10 SGSH BRCA2 NHLRC2 MAGOHB PLOD3 HBD
GALP CEP44 NUP133 FBXL13 EPS15L1 LARP1 ZNF746 MRPS9 PHLDA1 SMC3 PRELID3A E2F8 NEDD4L BLTP3B CDC7 FDX2 TNFRSF1A UFD1 KIF13A GTF2E2 ATXN7 GLMN AKIRIN2 DTD1 ZNF485
QTRT1 UBR3 DNAJA3 ZNF184 MED12 SPTA1 DCP2 DCP1A ATAD3B DDX39B TRMT1L AMPD3 EIF3J SSB HOXA10 TCP1 HDAC4 C6orf52 SMCHD1 VRK2 MAP4K3 ATP11B STX1B ERAL1 CTU2
PCOLCE2 CENPT NUP107 BMS1 PKN2 SNAPC3 TXNIP HEATR1 ZNF580 ZNF480 RBM27 UBE2L3 EID3 VMP1 TFE3 CCNJ WDR36 RSRC2 PSMD11 DUS2 ZNF764 RABL6 SFPQ BCAR3 CT45A8
CLSPN EMG1 CWF19L2 WDCP SRBD1 SRSF7 AFDN ZNF669 PRPF38B FUS CSRNP1 TGFB3 HUS1 THRAP3 NUFIP1 SF3A1 CTPS1 THAP9 NQO1 AIRIM SLMAP TXLNG API5 ZNF649 BRAF
PGA4 NEU3 GFM1 NOC3L TOP1 WEE1 PELI1 TRA2B ASPH PHF20L1 IFT56 DDX39A YTHDC1 SELENOO RNF123 SASS6 UBXN8 RAB11FIP1 PSMD6 CASS4 ZSCAN26 ZC3H4 DST XPO6 CSTF3
PEX13 LZTR1 MEP1B CORO1C TSC22D2 TRMU DAPP1 CDK17 CDC27 PALMD LPIN1 PFAS NRCAM WDR75 PITPNB TMTC3 KIF18A ASF1A RECQL4 KDELR2 USP4 VAMP1 RBM14-RBM4 ATP7A ZNF525
CDC25A PRPF3 RBM28 SERTAD2 NUTM2G RCHY1 CDC23 SERPINE1 LTV1 MAP7 LETM1 SNRNP48 GGNBP2 ING3 ZNF407 NUMBL ZC3H11A UTP20 RBM8A MRPL36 RNASEH1 PNPT1 SDE2 WASHC1 NOCT
ATL2 ABCE1 UBE3A CNTRL TOP3A CUL5 SERPINI1 TCOF1 RFESD NR6A1 ZFAND5 EXOSC9 SRPK1 EGLN3 RC3H2 MFN2 PTRH2 GRWD1 THUMPD3 TRA2A ZNF805 TRIM24 FAM193B ATAD2 NDUFAF1
ESR2 BRF2 PPP4R2 HSPA14 NAIF1 WASHC4 MCM5 DNAJC5 PSME4 CLTC AGO3 MKRN3 CXXC1 SRFBP1 HIPK2 RTTN AP4B1 OSGIN1 UTP15 ZC3HAV1 MORC2 ADCY1 LAS1L TELO2 NCAPD3
ZNF551 AKR1C2 CLCC1 LRP12 GNL3L HNRNPM ARRDC4 SCO1 IKZF4 SELENOI SDAD1 VDR BAZ2B KLHDC10 ADGRV1 PDLIM5 DHX30 ZNF571 PNO1 PSME3 TIPIN ARMC5 SLIRP PIBF1 ARPP19
NUP50 PDSS1 BORA NPAT CDK11B ZNF107 SMC4 HBZ RBM48 WDR43 ZFR MCM4 DDX18 MTPAP ACYP1 CSNK2A3 HJURP KNL1 BACH2 SLC7A6OS PSMC3IP PARP2 RPP40 DCTN4 DKC1
CA8 FAM184A POLR3G GTF2H2 FTL SNW1 NOPCHAP1 DDX52 DLGAP5 ZBTB10 NOL10 PGBD1 SPATA31C2 DHX29 TMEM245 PIP5K1A RINT1 NLN KIF21A ZNF254 NUP155 FAM219A SAMD8 CCAR1 RAB30
PITRM1 KIF1B PHF14 BUB1B ZCCHC4 BRIX1 CENPL NFYB RRP1B CTNNAL1 NOAZFP HMOX1 PPP2R2A PRPF31 EXOSC10 CCDC74B ANKRD34A KLHL18 ASPM CRAMP1 DDX47 UBR5 CNOT10 LYRM7 TIMM23B
HELB GADD45B TDP2 EMC1 STARD8 TAF3 TUT1 GSR STRIP1 ZKSCAN2 C5orf34 KLRC4 PES1 ARPC5L

Down-regulated or lower (85):
SYT3, PLCB2, IL32, LPCAT1, GATA5, IGFBP4, PDIA3, NAA11, TTC17, GRIK5, C10orf105, SEMA7A, LPAR5, CDCP1, EXOC6, LSR, ACP5, SQOR, TUBB4A, EMID1, SH2D2A, DOK2, KLHDC7B, PTGS1, F2RL3,
STAT2, KCNN1, CABLES2, ERAP1, NYNRIN, CLCNKB, BTN3A2, CSF3R, KIFC3, DOCK2, C11orf21, CA12, VSIR, CYP11A1, SOX12, EXOSC6, TMEM50B, HSP90B1, HYOU1, ST3GAL1, JADE2, PDIA4, ZNF648, FOXP4, ACVRL1,
C1D, C3, SYNGR1, CAVIN1, CALR, SDF2L1, ARMCX2, DIPK1B, NAV1, MARK4, CC2D2A, DNAJB11, WSCD2, KLF13, CRELD2, HS1BP3, TTYH3, ATP2B4, IL16, ERO1B, PTPRS, ERBB3, MANF, HSPA5, TCN1,
USH1G, MINDY4, CCDC116, TMC6, GSN, INPP5J, LGALS3BP, ZMIZ1, NTRK1, IRF2BPL
